# Post-Translational Exon Skipping Jurkat Shsrsf6 GSE139621 1

Organism: Homo sapiens
Source: Enrichr library RNAseq Automatic GEO Signatures Human
Set type: genes differentially expressed between conditions of a GEO RNA-seq study

Up-regulated or higher (250):
ABHD4 AC013461.1 AC025335.1 AC245100.1 ACADVL ACBD7 ACYP1 ADAM1A ADORA2A ADTRP AIF1 AIFM2 ANAPC16 ANKRD31 ANTKMT ANXA2R APC2 ARHGAP31 ARHGEF9 ARLN ARPP21 ASIC1 ATN1 ATP6V1G2-DDX39B ATXN1L
BAAT BACH2 BIRC3 BKGD BORCS7 BTG2 C14orf39 C1QTNF9B C1S C2orf68 C4orf50 C5 CALML4 CASP8 CD79A CEBPZOS CELF6 CEP72 CFAP53 CFAP70 CGREF1 CHCHD6 CHPF2 CHRNA3 CHRNA6
CLCN6 CLEC11A CNOT6L COL5A2 CPLX1 CREB3L3 CSTF2T CTC-487M23.8 CTNND1 CYBRD1 DASS-161H22.6 DDIT3 DHRS2 DNAH1 DNAH10 DNAH10OS DNAH6 DNM1 DNTT DRC9 DUSP8 EFCAB14 EMC9 EPHA1 ETS2
FBXO10 FMC1 FRMPD4 GABARAPL1 GBP5 GCA GCSAM GNAO1 GNB1L GOLGA8UP GON7 GPNMB GPR157 GUCY2D H1-0 H1-2 H2AC19 H2AC25 H2AX H2BC21 H4C15 HEMGN HHIP HSPA6 HSPB1
IDNK IFT70A IFT80 IFTAP IPO5P1 IRGM JAKMIP1 JUN KCNA3 KCNAB2 KCNIP2 KCNK1 KRT8P12 KSR2 LNP1 LONRF1 LOXL2 LSAMP LTBP2 MINAR1 MIR1199 MKRN3 MME MMP24OS MPPED2
MTURN MYH3 MYOM1 NAP1L2 NDUFB1 NEFL NEXMIF NPR2 NRBP2 NSUN5P2 NT5E OGN OR4F3 P2RX1 PCED1A PCNX2 PFN2 PGBD4 PIANP PIGM PIK3IP1 PKIG PLCL1 PMF1-BGLAP PPARA
PPP1R12B PRKCA PROB1 PSPC1 PTBP2 PTEN PUDP QPRT RAB26 RAB38 RAB39B RAB9B RAD9B RAG1 RAG2 RBFOX2 RBM15 RBMXL1 RCBTB2 RGS5 RIMBP2 RMI2 RNF43 ROCK1P1 RP11-140L24.4
RP11-153M3.1 RP11-315D16.2 RP11-659G9.1 RP11-73M18.2 RUBCNL RUNX2 SAMD12 SANBR SAP30L SARDH SARM1 SCN3A SCRN2 SEMA4A SERPINB9 SESN3 SGK1 SH2D2A SH3BGR SHANK3 SIAE SIPA1L2 SIRT5 SKA2 SMAD3
SOAT2 SORBS2 SPINK2 SPON2 STAG3L1 STAG3L3 STAT4 SUGP2 SYCE1L SYT11 TAF7 TCP10L TGFBR2 TIGD1 TINAGL1 TLE1 TLE4 TMEM132D TMEM168 TMEM255B TMPOP2 TMT1A TMUB2 TMX2-CTNND1 TNFAIP3
TNRC6C TPTEP1 TRAT1 TRAV8-4 TRBV7-2 TRIM37 TRPC5OS TSPYL1 TSPYL4 TTC23 TXLNB UBAP1L UCP2 UCP3 VAMP2 WASF1 XKR5 YBX2 YPEL1 ZBED11 ZBTB4 ZCCHC3 ZNF132 ZNF251 ZNF862

Down-regulated or lower (250):
TAP2 TPD52 RNF14 PIK3CD DAAM1 GPR17 IRF1 STAMBP TMED5 CENPW CLPTM1 EIF4G2 MRPL37 EIF4E3 RTL10 PRELID3B EIF4H GGCT SORD2P CCDC43 CH17-39B16.5 RAD54L NUDT15 CCDC117 DRAXIN
ARL4C SRSF8 AGO1 DCAF12 TMED2 ZFAND5 SLCO4A1 ZNF45 TMEM265 HK2 CD93 TMEM11 HNRNPF ABHD14B PLS1 MMACHC RAD54L2 PLEKHG4B RALA ENPP4 TSPOAP1 ARF5 PTPRU RNF8 KCTD11
APLP2 OAS3 INSIG1 PARG UBFD1 RIOK3 LMNB1 GBP1 PARD6G PAQR3 CXorf38 SRSF6 PAFAH1B2 MAL RNF138 ATP6V1C1 FLNA YWHAG CDK8 LGALS9 C6orf89 OSGIN2 RFK BIN2 RPUSD4
YME1L1 PDLIM1 NUDT21 TRAF5 SCOC RNPEP EBAG9 PIGN PCNP GNG2 LEPROTL1 SCD MYL12B RCBTB1 IQGAP1 DYNLL2 RNF145 USP22 APOL3 GCH1 RNF2 FAM120A LYRM2 USP33 CSNK1A1
CERK SLC43A1 NUB1 EIF2B5 CS XPOT ASB3 ANKRD46 TSPAN2 PTBP1 DPYD FN3KRP GVINP1 TMEM245 MTPN GRK5 RPS10-NUDT3 PSMB9 KIAA1191 STAT3 EML2 NECAP1 MTMR4 YWHAZ SHMT1
SASH3 RAB14 NPTN GTPBP4 NEMP2 RCOR1 SP140L AFTPH NUCKS1 RRM2B ARFGAP2 SPDYE3 YRDC NOAZFP TMEM38B YWHAQ GABPA JPT2 PYM1 STX3 TMEM209 RPF2 PSMB10 MEF2D LEPR
MAP4K5 SLC35A2 STT3B FXN MRPL42 APOOL DOK3 TDG APOL1 LHFPL2 IVNS1ABP DERL1 VPS4B MCUB SFT2D2 ATP11C PLEKHA3 BLMH ACTMAP APOL6 STK24 APPL1 DDB1 ZCCHC2 DDX31
SKAP1 SPRY4 UBLCP1 RAB2A ARHGAP35 NAP1L5 RAP1GAP2 RCL1 DDX1 TMEM87A USP18 TSEN15 TOMM5 CHUK HSP90AB1 YEATS2 PALM2AKAP2 NUDT3 PEX7 ELOVL5 PARP12 TFRC NOP16 CCNA2 RMND5A
PPM1H CALM2 DDAH2 RAB10 YY1AP1 SPCS3 PPAN-P2RY11 STRN3 CPSF2 TMEM164 ALDH4A1 MRPS27 BAK1 ZNF627 RAB27A MED14 PAQR6 RNF144A E2F3 MAP2K4 RUMY4 RAB3IP SMS SLF1 ARPP19
SEC61G PCGF6 F2R TAF1A EEF1AKMT3 ELF4 HIPK3 DERL2 IFIT3 SMIM15 HMGA1 SYPL1 ESPL1 EIF2A SRP72 TCAF1 NOTCH2 MAN1A1 PM20D2 DDHD2 SNX10 DNAJC9 MYO7B GTF3C2 LAMP1

Study: GSE139621
